Gene list: BRD-K09499853_KU 0060648 trihydrochloride_LOVO_6.0_h_10.0_um
Species: Homo sapiens
Database: Harmonizome dataset LINCS L1000 CMAP Signatures of Differentially Expressed Genes for Small Molecules
Set type: small molecule perturbation
Association: gene-small molecule associations by differential expression of gene following small molecule perturbation
Measurement: gene expression by L1000 assay

Increased expression (73):
1060P11.3, ABAT, AKR7A3, ANKRD12, ARMCX1, ARMCX2, ASMTL, ATP7A, CA4, CCDC92, CCNG2, CCP110, CHI3L1, CIRBP, CLDN10, COL11A1, CPA3, CTDSP2, DAPK1, DDIT4, ECHDC3, ENPP1, FGFR3, GAB2, H2AC6,
H2BC12, H2BC12L, H2BC5, H2BC8, H3C10, HBP1, HERPUD1, IFI6, INSIG1, JUN, KCNJ15, KLHL24, KRT23, MAP7, MAPRE2, MDFIC, NEAT1, NFE2L1, NREP, OGA, OSBPL1A, PDCD4, PEG10, PXMP2, RAB11FIP1,
RCBTB2, RRAGC, RSRP1, SCGB1D2, SLC24A3, SNX11, SPAG9, SPP1, SQSTM1, SST, SULF1, TANK, TFF3, THBS1, TKTL1, TRPS1, TST, TUBB2B, TXNIP, WIPI1, YPEL5, ZNF586, ZSCAN18

Decreased expression (112):
DKK1, CCL19, G0S2, YRDC, CCL20, CDC25A, TPM1, UBE3C, C3, ADGRE5, SRSF7, NUP98, TM4SF1, ID1, EMP3, CCND1, CD69, TSPAN4, PDLIM2, KRT10, TGFBI, EREG, CAPG, OLFM4, PI3,
TSPAN8, CSTA, NUP62, PTGDS, GATA3, MXRA7, NOP16, MMP9, KIF14, MMP7, ANXA2, CBR1, PERP, SEPTIN9, JMJD6, TRIM14, UBE2E3, APOD, S100A9, AREG, IFRD2, TMEM109, S100A2, KRT7, MRPS7,
SRSF2, FOSL1, MGST2, IKZF1, PTS, TSPYL5, ANXA2P2, ADORA2B, SLC2A3, LGR5, SLC7A5, PLA2G2A, SMAGP, CTSC, LGALS3BP, ELK3, CLTB, SNRPA1, TCP1, SLC11A2, SOAT1, CRYBG1, DUSP4, SPRY2, IL18,
HEATR1, PRDX2, SNRPE, MAPK13, AKAP7, LAMB3, CALR, DES, PFKP, TFPI2, MYC, PHLDA2, S100P, AQP3, NETO2, TLR4, CPVL, TCERG1, DNAJA1, F12, ALDH1A2, KRT17, PDE4B, IL33, GRWD1,
S100A8, FBLN1, ATG3, SLPI, SORD, ARL4A, FXYD5, MET, LRRFIP1, MAFF, ACTN1, IGFBP7
